# MECP2 KO MOUSE GSE8720 CREEDSID GENE 2418 UP

Organism: Mus musculus (genes given as human orthologs)
Source: ChEA3 benchmark signatures
Content: genes that go up after a single transcription factor is knocked out, knocked down or overexpressed (GEO study)

Genes (239):
ABCC4, ABTB2, ABTB3, ACTN2, ADGRL2, ADORA1, AFF1, ALDOB, ALK, APBA2, APOE, APPL2, ARAP2, ARHGAP22, ARHGAP36, ARHGAP42, ASL, ATP10D, ATP1A2, B2M, BCL6, BMPER, BUB1B, CAMK1D, CAPNS2,
CARMIL1, CAVIN2, CBLB, CBLN1, CD9, CDH4, CDS1, CEBPA, CEMIP2, CHD7, CHIC2, CKS2, CLIC4, CLSTN2, CNN3, CNPY1, CNTN4, CNTNAP4, COL18A1, COL4A1, COL4A2, CPNE3, CREB3L2, CRH, CSGALNACT1,
CTSO, CTTNBP2, DAB1, DDB2, DHX35, DLGAP2, DOC2B, DOCK11, DRAM1, DUSP16, EDN3, ELMO3, ELMOD1, EPHA4, EPHB1, F2R, FAM117A, FAM163A, FAM167A, FAM53B, FAM81A, FBXO32, FGF12, FIBCD1, FLRT1,
FOXO3, FRMD6, FTX, GAB1, GADD45A, GAL, GGT1, GJA1, GLUL, GNA14, GNG11, GPC6, GPR101, GPRC5B, GREB1L, GRIA1, GSG1L, GSN, HECW2, HIVEP1, HMGN3, HS3ST6, IFIT1, INPP4B, INPP5A,
IRX3, KCNA5, KCNH1, KCNJ10, KCNJ12, KCNK2, KCNMB2, KDM3A, KHDRBS3, KLF15, LBR, LDB2, LDLRAD3, LHFPL6, LRIG1, LRRC20, LRRC36, LRRC75A, LRRN3, LYPD6, LYPD6B, MAN1C1, MBP, MCUB, MEF2C,
MEI1, MGAT5, MREG, MT1A, MTMR12, MYO16, NAPEPLD, NEUROD1, NIBAN2, NR3C2, NRP1, NRP2, NT5DC1, NT5DC2, NTM, NTSR1, NXN, OCIAD2, OPCML, PALD1, PAM, PARP12, PARP4, PCSK1N, PDCD4,
PDCD5, PDE8A, PLCL2, PLEKHG4, PLPP3, PMP22, PON2, PPM1E, PPP2R5A, PRELID3A, PREX1, PRKD1, PTGR3, PTPN3, PTPRG, RAMP1, RANBP17, RASL11B, RASSF3, RASSF8, RBAK, RBMS3, RBP4, RECK, RELL1,
RELN, RERG, RFX5, RGCC, RMND5A, RPL39L, RPS6KA5, RTN4RL1, SCGN, SELENOP, SHISA9, SIPA1L1, SIPA1L2, SLC12A7, SLC25A18, SLC30A10, SLC7A8, SLC8B1, SLIT1, SLIT3, SNTG2, SORCS2, SPARC, SPATA13, SPCS3,
SPECC1, SPSB1, SPSB4, SSBP2, ST8SIA2, ST8SIA6, STEAP2, STK24, SUSD4, SV2B, SYT2, SYT9, TAFA2, TCERG1L, TENM3, TENM4, TENT5A, TGFB3, TGFBR3, TIMP3, TMBIM1, TMTC2, TNNI1, TNR, TNS2,
TOX3, TRAF2, TRIL, TSHZ1, TXNDC16, UNCX, USP2, USP6NL, VAV3, VIPR2, WIPI1, WSCD2, ZDHHC23, ZFHX3
